Organism: Homo sapiens
Source: Enrichr library L1000 Kinase and GPCR Perturbations
Set type: genes differentially expressed after knockdown, knockout, mutation or overexpression of the named gene
Resource: https://clue.io/

Up-regulated or higher (300):
ABCA2, ABCA4, ABCC10, ACD, ACOXL, ACTL6A, ACTR8, ADAM29, ADAM30, ADAMTS13, ALDOC, ALOX5, ANKMY1, APC, APC2, APOBEC3G, ARHGAP28, ARHGAP35, ARHGEF4, ATRX, ATXN7L3B, B3GALT5, B4GALT7, B9D1, BCL2L2,
BNC1, BRF1, C10orf95, C2orf72, CACNA1E, CACNA1I, CAPN11, CAPN15, CASP8, CASS4, CATSPERG, CCDC30, CCDC91, CCNB1, CDADC1, CDH15, CDK10, CDK3, CDKL3, CDKN2A-AS1, CDON, CELSR3, CEMP1, CEP41, CES1,
CFAP44, CHRNA10, CHRND, CNGB1, COQ8B, CPB1, CRELD1, CROCCP3, CRYBA4, CRYBB2, CSNK2A2, CSTA, CTNND2, CTRC, CXCR4, CYB561, CYRIB, CYSLTR1, DAGLA, DBP, DEFA4, DENND6B, DHDDS, DIPK2B, DNAH9,
DNAI1, DNAJA4, DNAJB4, DRD2, DUOX1, DUSP21, DYNC2I1, EFNA2, EIF3A, EMC7, EMX1, ERC1, ERI3, ERN1, ESRRA, F2RL3, FAM182B, FAM215A, FANCE, FCGR2C, FCHO1, FERRY3, FLJ13224, FLJ42627, FLT1,
FMO5, FRAS1, FRMD4B, GABRA4, GAD2, GFOD2, GJA8, GNRH2, GPATCH2, GPR137, GPR27, GPR4, GPR45, GREM2, GRIN2B, GRK1, GTF2B, GUK1, H6PD, HAP1, HCG4B, HECTD4, HFE, HIF3A, HINFP,
HLA-DQA1, HMGA2, HPS1, HS6ST1, HTR1A, HTR4, IFNA2, IGF2-AS, IL3RA, IL4, IL9R, INSL5, ITIH3, KANK3, KCNB2, KCNJ5, KIF25-AS1, KIR2DL4, KLF17P1, KLHL9, KRT3, KRT9, LAGE3, LCP1, LFNG,
LINC00652, LOC100128640, LOC284244, LOC339290, LOC92249, LPCAT4, LY6G5C, MAPK4, MAPK8IP3, MC1R, MECP2, MIER2, MIR9-1HG, MKRN7P, MMP26, MRPL41, MTAP, MTCL2, MTFR1, MTNR1A, MUC8, MUM1, MYH14, NAA40, NAB2,
NACA, NBR2, NCR2, NFATC4, NGRN, NIPAL3, NOS3, NR0B2, NR5A1, NTF3, NYX, ONECUT2, OR10J1, OR12D3, OR2B6, PAFAH2, PARK7, PARP16, PAX3, PGLYRP4, PI4KA, PIBF1, PIK3R2, PITX3, PLA2G6,
PLSCR2, PLXNA2, POLD4, PPP2R5A, PROC, PROP1, PTAFR, PTGS2, PYY, RAB11B, RAB40AL, RAD1, RAP1B, RAPGEF1, RARG, RCVRN, RGS19, RHCE, RHPN1-AS1, RING1, RPAP2, S1PR5, SAMD4B, SARDH, SART3,
SCAND2P, SCRN3, SEC63, SEMA3B, SEPTIN4, SERPINI2, SH3GLB1, SLC17A2, SLC22A13, SLC26A1, SLC6A11, SLC6A3, SLC6A9, SNAP29, SNAPC4, SNX29, SORBS2, SPAG11A, SPAG11B, SPATA31F2P, SPATA6L, SPG21, SRI, SUCLG1, SYT12,
TACR3, TAF1, TAF4B, TBX10, TELO2, TF, TFDP3, TGIF2, THPO, THRA, TIE1, TIPRL, TM6SF1, TMCO6, TMEM53, TMPRSS6, TP53BP1, TP63, TPT1, TRAPPC9, TRIP11, TRMT2A, TRMT61A, TSKS, TSPAN9,
TSPY1, TSSK2, TTC22, TTC23, TUSC2, UGDH, USP36, VPS11, VPS33B, VPS45, VPS53, WASL, WIZ, WNT6, WRNIP1, YAP1, YWHAH-AS1, ZBTB7C, ZFP2, ZNF343, ZNF395, ZNF471, ZNF573, ZNF665, ZNF702P

Down-regulated or lower (300):
AAAS, ABCB9, ABHD17B, ACKR1, ACSM3, ADAM19, ADGRG6, AKR1A1, ALG3, ALLC, ANAPC1, ANXA2P3, ANXA7, ARHGEF10, ARNT, ASAP3, ASB6, ASL, ASTE1, ATG13, ATG2B, ATP6V1A, BCAN, BIN3, BIRC5,
BMI1, CACNA1H, CALCB, CAMK2G, CARM1, CBX5, CCDC87, CCND1, CCT3, CD180, CDC20, CDC42EP2, CDH19, CDKN2A, CDR2L, CELF2, CENPN, CHD8, CHMP1A, CHMP2A, CHST3, CILP, CIT, CLN6, COA7,
COG4, COMMD3, COMMD9, COPB2, COX10, CRCT1, CSF2, CSPG4, CTCF, CTDSP1, CTNNA3, CYB5A, CYLC1, DAPK1, DCAF15, DDAH1, DDB1, DRC9, DYNC1LI1, ECD, EDC4, EEF1D, EIF4E2, ELOVL1, EMC1,
EPHB2, EXOSC7, FAM131B, FAM13C, FAM153A, FAM204A, FBL, FLRT3, FOXM1, FUBP3, FUS, FXR2, FZR1, GAN, GANAB, GDI2, GEMIN2, GGA2, GIPC1, GLT8D1, GMEB1, GMPS, GNA14, GNPDA1, GPR107,
H2AP, HAL, HARS2, HCFC1, HERC3, HLA-F-AS1, HMMR, HNF1B, HNRNPC, HOMER2, HS3ST2, HSD3B1, HUS1, HUWE1, IARS2, IER3, IFNA6, IFT122, INSL6, IPPK, ITGB8, KANK2, KCNJ13, KHDRBS1, KIF15,
KLHL25, KRR1, KRT84, LBR, LIMS3, LMNA, LOC100287387, LOC730227, LRAT, LRFN4, LRIF1, LRRFIP2, LSM14B, MED16, MED31, MEIS1, MEOX2, MFAP3L, MIA3, MICU1, MLANA, MLEC, MNT, MRFAP1L1, MSL3,
MTO1, MYL9, NABP1, NDRG3, NFYB, NKTR, NMD3, NME1, NOC4L, NOL9, NPY5R, NR1I3, NRDC, NRF1, NUP54, OSGIN2, OXSR1, PADI1, PAK2, PAK4, PAPOLA, PARPBP, PARVB, PCBD1, PCNX4,
PDCD6IP, PDLIM4, PFAS, PFKFB4, PFKP, PFN1, PHLDB1, PI4KB, PIGV, PLCB4, PLK1, POLDIP3, POMT1, PPIH, PPM1G, PPP2R2A, PPP3CB, PPP4R3A, PQBP1, PRDM5, PRIM1, PRKCH, PRND, PRPS1L1, PTBP1,
PTENP1, PTPN13, PTPN2, PYCR1, RAB7A, RAC1, RC3H2, RCC1L, RCHY1, RDH11, RFC2, RGS3, RIOX1, RMND5B, RNF185, RNMT, RPL13A, RPL22, RPL32, RPL7, RPL7A, RPS4X, RRAGA, SAFB, SAP18,
SCGB1D2, SDC3, SEMA4F, SERP1, SETD1B, SLC15A1, SLC25A30, SLC25A36, SLC35B1, SLC35F2, SLC37A4, SLC39A1, SLC39A2, SLC41A3, SLC52A2, SMC2, SMC4, SNX6, SOCS7, SPRED2, SPRR2C, SSNA1, ST6GAL1, STAMBPL1, STIL,
STRN4, STUB1, STXBP2, SYMPK, SYNGR3, SYT13, TAAR3P, TAGLN, TBC1D1, TBC1D19, TEAD1, TIMM9, TMCO1, TMED9, TMEM214, TMEM248, TMEM260, TOP2A, TP53BP2, TRAF3, TRAM1, TRIP12, TRMT5, TSPAN3, TUBA1A,
TUBG1, TXNRD1, UBA1, UBE4B, UBR4, ULBP1, UNC93A, UTY, VIM, VWA8, WDR59, WRAP53, XPO7, YBX3, YOD1, ZC3H7A, ZDHHC6, ZDHHC7, ZMYM4, ZNF174, ZNF208, ZNF227, ZNF480, ZNF79, ZWINT

Gene set: CSNK1G3 knockdown 96h HA1E
